# SAHA Hippocampus (CA1 subregion) 0.67g GSE63943

Organism: Mus musculus
Source: Enrichr library RNA-Seq Disease Gene and Drug Signatures from GEO
Set type: genes differentially expressed between conditions of a GEO RNA-seq study
Resource: http://www.ncbi.nlm.nih.gov/geo/

Up-regulated or higher (790):
Vxn, Stum, Abhd8, Abi2, Acsl3, Acsl4, Actr2, Actr3, Adam22, Adgrb1, Adgrl3, Adipor2, Aff4, Agtpbp1, Ahcyl1, AI314180, Ak3, Ak4, Akap11, Akap5, Akap6, Akap9, Alcam, Amd1, Ank2,
Ank3, Anp32a, Ap1g1, Ap1s1, Apba1, Apc, Apc2, Aplp2, Apod, App, Appl1, Aqp4, Arc, Arhgap12, Arhgap26, Arhgap32, Arhgap35, Arhgap5, Arhgef12, Arhgef9, Arl5a, Arl6ip1, Arl8b, Armcx3, Arnt2,
Arpp21, Arrb1, Ash1l, Atn1, Atp1a2, Atp1b1, Atp2a2, Atp2b1, Atp2b4, Atp5me, Atp5pb, Atp6ap2, Atp6v0c, Atp6v1a, Atp6v1b2, Atp6v1c1, Atp6v1d, Atp6v1g1, Atp8a1, Atrx, Atxn7l3, Azin1, Bcas1, Bclaf1, Bmpr2,
Bnip3, Bod1l, Bpnt2, Bsg, Bsn, Btbd1, Cab39, Cabp7, Cacna1e, Cacnb4, Cadm1, Cadm3, Cadps, Calm1, Calm2, Caln1, Calr, Caly, Camk1d, Camk2d, Camk2n1, Camsap2, Camta1, Canx, Caprin1,
Capza2, Caskin1, Castor2, Cbx3, Cbx5, Ccar1, Ccdc47, Ccni, Cct8, Cd200, Cdc37l1, Cdc50a, Cdk14, Cdk17, Celf2, Celf4, Cep170b, Cep350, Chchd2, Chd3, Chgb, Chl1, Chst2, Ckb, Clasp2,
Clcn3, Clip2, Clk1, Clock, Cltc, Cmtm4, Cnksr2, Cnp, Cntn1, Col6a1, Cops2, Cox7a2l, Cpe, Crebrf, Creg2, Crk, Csde1, Csnk1a1, Cst7, Ctsd, Cul3, Cycs, Cyfip2, Cyld, Nopchap1,
Dcn, Dcp2, Dctn1, Ddi2, Ddx3x, Ddx5, Ddx6, Dgkb, Dgke, Dhx9, Dio2, Dkk3, Dlg1, Dlg2, Dmxl2, Dnaja1, Dnaja2, Dnajb14, Dnajb4, Dnajb6, Dnajc3, Dnajc6, Dnm1, Dnm1l, Dnm3,
Dock4, Dpp10, Dpp8, Dpysl2, Dst, Dstn, Dync1li2, Dynll1, Dynll2, Dynlt3, Dzank1, Edil3, Eef1a1, Eef1a2, Efr3a, Eid1, Eif1ax, Eif3a, Eif4a2, Eif4g2, Eif4h, Elp6, Enah, Enc1, Endod1,
Enpp2, Enpp5, Ensa, Epha4, Epm2aip1, Eps15, Erbb4, Ermn, Etnk1, Etnppl, Fam107a, Fam168b, Fam171b, Fbxo11, Fbxw11, Fem1b, Fgf12, Fgfr1op2, Fkbp5, Frrs1l, Fut9, G3bp2, Gabarapl1, Gabra1, Gabra3,
Gabrb1, Gabrb2, Gabrg2, Gad1, Gad2, Gap43, Gapdh, Gas7, Gda, Gdi2, Gfod1, Ghitm, Gja1, Gjb6, Glrb, Gls, Glul, Gm10163, Gm10273, Gm10359, Atp6-ps, Gm12671, Gm14288, Gm14305, Atp6v0c-ps2,
Gm15500, Mtrnr2l7, GM20721, Gm28438, Gm28661, Gm4631, Gm5641, Gm8355, Gm8797, Gmfb, Gmps, Gna12, Gnai1, Gnaq, Gnas, Gng2, Gpm6a, Gpm6b, Gpr161, Gpr26, Gprasp1, Gprc5b, Gpt2, Gria2, Gria3,
Grin2a, Grin2b, H1f0, H2az1, Habp4, Hba-a1, Hbb-bs, Hbb-bt, Hdgfl3, Hectd1, Herc1, Hexb, Hipk1, Hk1, Hlf, Hmgb1, Hmgcr, Hnrnpa2b1, Hnrnpa3, Hnrnpc, Hnrnph1, Hnrnph2, Hnrnpk, Hnrnpu, Hnrnpul2,
Homer1, Hpcal4, Hsp90aa1, Hsp90ab1, Hsp90b1, Hspa12a, Hspa4, Hspa4l, Hspa5, Hspa8, Hspd1, Hsph1, Htra1, Hycc2, Icam5, Ids, Igf2, Ik, Impact, Ipo7, Iqgap2, Isca1, Itfg1, Itm2b, Itpr1,
Itsn1, Ivns1abp, Jak1, Kcna2, Kcnc2, Kcnf1, Kcnma1, Kcnq2, Kdm7a, Kidins220, Kif1b, Kif21a, Kif5a, Kif5b, Kif5c, Kifap3, Klc1, Klf13, Klhl2, Klhl24, Kpna1, Kpna3, Kpna4, Kpnb1, Lars2,
Lifr, Lin7c, Aatk, Lpgat1, Lpin2, Lrrc58, Lsamp, Luc7l3, Luzp1, Luzp2, Ly6h, Lynx1, Lyst, Macf1, Mal, Map1b, Map2, Map7d1, Map7d2, Map9, Mapk1, Mapk8ip2, Mapre2, Marcks, Marf1,
Mat2a, Matn2, Matr3, Mbp, Mdh1, Mecp2, Med13, Mef2c, Megf8, Megf9, Mertk, Mib1, Micu3, Mindy2, Mink1, Mkln1, Mlec, Mobp, Morf4l1, Morf4l2, Mpeg1, Mras, Msi2, Msl1, mt-Atp6,
mt-Co1, mt-Co2, mt-Co3, mt-Cytb, mt-Nd1, mt-Nd2, mt-Nd4, mt-Nd4l, Mt1, Mtmr6, Mtpn, Mycbp2, Myh10, Myo5a, Myo9a, Nap1l1, Nap1l2, Nap1l5, Napb, Napg, Nars1, Nbea, Ncan, Nckap1, Ncor1,
Ncor2, Ndfip1, Ndrg4, Necab1, Necap1, Nedd4, Nefl, Nefm, Nfib, Nfix, Nisch, Nnat, Nos1, Npm1, Nptx1, Nptxr, Nrgn, Nrip3, Nrxn2, Nsd1, Ntrk2, Nucks1, Nucleolin, Nus1, Ociad1,
Oga, Ogt, Opcml, Oxct1, Oxr1, P2ry12, Pafah1b1, Pafah1b2, Pak1, Pak3, Paqr8, Parm1, Pcdh7, Pcdh9, Pcdhgc3, Pcm1, Pcmtd1, Pde1a, Pde4b, Pdha1, Pdia3, Pdpk1, Pds5b, Peg3, Penk,
Pfkp, Pfn2, Pgam1, Pgk1, Pgm2l1, Pgrmc1, Phip, Phldb1, Pik3r1, Pja2, Pkia, Pla2g7, Plcxd2, Plekhb2, Plin4, Pls3, Plxdc2, Pnma8a, Ppia, Ppm1e, Ppm1k, Ppp1cb, Ppp1r2, Ppp2r2c, Ppp3ca,
Ppp3cb, Ppp3r1, Ppp4r2, Prepl, Prex2, Prickle2, Prkacb, Prkar1a, Prkar1b, Prkca, Prrc2b, Prrc2c, Prxl2a, Psap, Psd3, Psip1, Pten, Ptgds, Ptges3, Ptma, Ptp4a2, Ptpn4, Ptprj, Ptprs, Ptprt,
Ptprz1, Pum2, Purb, Qki, Rab14, Rab1a, Rab2a, Rab3c, Rab6a, Rab8b, Rabep1, Rabgap1l, Ranbp2, Rasal2, Rb1cc1, Rbfox1, Rbfox2, Rbm3, Rc3h2, Rcan2, Rcn2, Reep5, Reps2, Rgs4, Rgs5,
Rhob, Rims1, Rin2, Rmnd5a, Rnf11, Rnf13, Rnf14, Ro60, Rock2, RP23-145I16, Rpl10, Rpl10a, Rpl13, Rpl14-ps1, Rpl15, Rpl21, Rpl23, Rpl24, Rpl30, Rpl31, Rpl35a, Rpl36, Rpl39, Rpl9, Rplp0,
Rplp1, Rplp2, Rprm, Rps15a, Rps24, Rps27, Rps27a, Rps29, Rps3, Rps3a1, Rps6, Rrp1, Rsrc2, Rtn3, Rtn4, Rufy3, Ryr2, Sacm1l, Sacs, Samd8, Sbf1, Sbno1, Scamp1, Scd1, Scg2,
Schip1, Scn1b, Scn2a, Scn3b, Scoc, Sdc4, Sdcbp, Sdha, Selenop, Selenot, Selplg, Sema3e, Serbp1, Serinc1, Serinc3, Serpine2, Serpini1, Sesn3, Set, Setd7, Sfpq, Sgk1, Sh3gl2, Sh3glb1, Ski,
Skp1, Slc16a1, Slc1a2, Slc1a3, Slc20a1, Slc24a2, Slc25a4, Slc38a1, Slc38a2, Slc38a6, Slc39a10, Slc4a10, Slc4a4, Slc7a14, Smarca2, Smg1, Smim10l1, Smim13, Sms, Snap25, Snap91, Spag9, Sparc, Sparcl1, Sphkap,
Spin1, Spire1, Spock1, Spock2, Spop, Spred1, Sptbn1, Srgap3, Srp54a, Srpk2, Srsf1, Srsf3, Srsf7, Ssb, Ssr3, Stmn1, Stmn2, Strbp, Strn3, Sub1, Sumo2, Sv2b, Syn1, Syn2, Syncrip,
Syne1, Syngr1, Synj1, Syp, Syt1, Syt13, Syt4, Tagln3, Taok1, Tax1bp1, Tbc1d9b, Tcaf1, Tcf4, Tef, Tenm3, Tenm4, Tgoln1, Timp2, Timp3, Tm9sf3, Tmbim6, Tmcc1, Tmcc2, Tmeff2, Tmem106b,
Tmem132a, Tmem170b, Tmem178b, Tmem255a, Tmem33, Tmem59l, Tmod2, Tmsb10, Tmsb4x, Tmx2, Tmx4, Tnks2, Tnpo1, Tnr, Tnrc6b, Tom1l2, Tomm20, Tomm70a, Top1, Tpm1, Tpm3, Tppp, Tpr, Tpt1, Tra2a,
Trak2, Trim2, Trim37, Trim44, Trip12, Tsc22d3, Tspan13, Tspan2, Tspan3, Tspan7, Tspoap1, Tspyl4, Ttbk2, Ttc3, Ttll7, Tuba1a, Tubb4b, Tusc3, Ube2b, Ube2d3, Ube2n, Ube2v2, Ube3a, Uchl1, Uhmk1,
Upf2, Uqcr11, Uqcrh, Usp14, Usp31, Usp32, Usp34, Usp46, Usp9x, Vcp, Vdac1, Vdac3, Vps13a, Vps35, Vps41, Vsnl1, Wbp11, Wdfy1, Wdfy3, Wdr82, Wnk1, Ypel5, Ywhab, Ywhae, Ywhag,
Ywhah, Ywhaq, Ywhaz, Zbtb20, Zc3h15, Zdhhc2, Zfp207, Zfp706, Zfr, Zhx3, Zmat2, Zfp106, Zfp638, Zwint, Zyg11b

Down-regulated or lower (835):
Syt11, Ctsa, Uqcrc1, Pcdh20, Atp5f1a, Rpsa, Ly6h, Uba52, mt-Nd1, Camkv, Bex3, Begain, Wdr6, Zdhhc8, Grin2a, Kctd13, Fads1, Icam5, Snhg11, Ca11, Zmiz2, Lingo1, Rps2, Pcdh1, Klc2,
Colgalt1, Rps8, Adgrb1, Nell2, Rnf167, mt-Nd6, Tmem151a, Nrgn, Igfbp4, Plekhb1, Mapk8ip1, Gm13456, C1qa, Ap2b1, Cntnap1, Cbarp, Plekhg5, Rnf44, Pnkd, Atp6v0c, Mif, Gnas, Mag, Slc6a17, Ppp1ca,
Ipo13, Atp13a2, Sdc3, Slc30a3, Prkar1b, Adcyap1r1, Agap2, Epha7, Klf13, Rusc1, Apbb1, Tuba1c, Akt1, Eif4g3, Arhgef2, Ints1, Elp6, Syt7, Ubb-ps, Clip3, Agrn, Abca2, Pfkm, Ahcyl2, Rpl10a-ps1,
Sptbn2, mt-Nd5, Actr3b, Insyn1, Rnf227, Clstn3, Mlc1, Gapdh, Appl2, Ggt7, Atp1a1, Rtl8a, Fads2, Cic, Tubb2a, Clptm1, Grin2b, Gm10175, Ap2a1, Dmtn, Cx3cl1, Elmo2, Cds1, Wasf1, Map3k10,
Gm14150, Rhob, Ca2, Rpl36, Chchd2, Napa, Rap1gap, Kalrn, Lrig1, AC152063, Rapgef4, Zer1, Stmn3, Enah, Camk2b, Tle5, GM20721, Tcf4, AI593442, Ptgds, Pebp1, Rpl19, Ftl1, Trank1, Gm45234,
Ddx24, Celf4, Diras2, Gaa, Cacng7, Hap1, Rpl10-ps3, Dcaf7, Slc24a3, Slc25a11, Dapk1, Pfn1, Frrs1l, Ndrg4, Cdc42bpb, Ldha, Cox6b1, Pip5k1c, Tspoap1, Cenpb, Arhgef17, Xaf1, Epb41l1, Gpr37l1, Shank3,
Acap3, Rps27a-ps3, Ildr2, Prrt1, Iqsec2, Actb, Dlgap4, Hpcal4, Cdk5r2, 2310022B05Rik, Wipf3, Gm13370, Tuba1a, Gm6166, St6galnac5, Scd2, Cplx1, Mrtfb, Csnk1g2, Ppfia3, Fkbp5, Crym, Adap1, Gria1, Rps29,
Fkbp8, Lynx1, Plec, Slc25a44, Cops7a, Epha4, Atcay, Fam163b, Nlgn2, Mpp2, Cxcl12, Eno1b, Rab1b, Cend1, Chrm1, Ndrg3, Nat8l, Ubald1, Mdh2, Ppp1r16b, Mboat7, Rpl41, Psmc3, Lrrc4b, Dsp,
R3hdm4, Epas1, Gnb1, Rasgrp1, Rapgefl1, Sidt1, Fam234b, Dbn1, Coro1a, Scrt1, Kcnj4, Rasal1, Cd63, Gdi1, Kifc2, Zmym3, Mapre3, Rbfox3, Rab3gap1, Nbea, Btbd3, Kcnc3, Igsf8, Sh3glb2, Cox6a1,
Ptprs, Sst, Dlgap3, Nf2, Rabac1, Ncdn, Sncb, Jph3, Prdx6, Ppp2r5b, Bsg, Pianp, Mtch1, Rasgrf1, Ddr1, Hspbp1, Otub1, Cd81, Synpo, Btbd9, Tubb5, Rab11b, Tcf25, Ppp3ca, Tubb4a,
Ppp1r16a, Pitpnm1, Map7d1, Phldb1, Faim2, Atp1b2, Dctn1, Gm12191, Eno2, Aco2, Pllp, Ncan, Cd47, Gng7, Celf5, Lmtk3, Bin1, Slc25a22, R3hdm2, Rnf187, Drap1, Pld3, Nfix, Grina, Wdr1,
AC149090, Tpm3-rs7, Arf1, Strn4, Fibcd1, Plppr2, Cd34, Galnt9, Ddx39b, Fasn, Mtss2, Dbndd2, Etv1, Ndn, Mink1, Sik3, Lmo3, Kif5a, Tecr, Slc17a7, Ndufa3, Chn1, Hk1, Megf8, Cox8a,
Pnisr, Clcn2, Chpf, Man2a2, Nudt4, Lrrn1, Gsk3a, Retreg2, mt-Nd4, Rpl29, Atp5mf, Hsp90ab1, Adam15, Rps9, Atp2b1, Chst1, Eef1a2, Ptov1, Srsf11, Entr1, Ctdsp2, Limd2, Scn3b, Psmc5, Slc2a1,
Atp1a2, Ctss, R3hdm1, Asap2, Rnf208, Camkk2, Rpl9, Thy1, Kcnab2, Rbm3, Ptk2b, C4b, Tpi1, Gm7336, Tspan7, Gm9843, Ttyh3, Pink1, Syngr1, Cnn3, Rps17, Cadps2, Dnajb5, Cadm2, Sqstm1,
Rpsa-ps10, mt-Co2, Ssbp4, Ctxnd1, Neurl1a, Adam11, Grk2, Slc1a3, Mpped1, Rps6-ps4, Cep170b, Arpc2, Unc5a, Tyro3, Gm10359, Zbtb16, Hdac5, Eif4h, Mapk8ip2, Gm10076, Pacsin1, Slc25a4, Rrp1, Caskin1, Sec14l1,
Uqcr11, Actr1b, Rnf112, Fbxl16, Rps3, Tmbim6, Disp2, Nrbp2, Tmcc2, Shisa7, Rpl37rt, Glul, Plpp3, Rgs4, Adcy1, H3f3b, Gm8797, Pacs2, Gm29216, Ntrk3, Mical2, Srebf1, Add1, Kcnd2, Grin1,
Baiap2, C1qc, Cnp, Itpka, Syt5, Ube2o, Oaz1, Olfm1, Bhlhe40, Gm12918, Fam219a, Rps2-ps10, Unc13a, Mapk3, Sort1, Zdhhc20, Serpina3n, Stum, Adgrl1, Aldoa, Gpnmb, Leng8, Kcnh3, mt-Atp6, Iqsec3,
Tuba4a, Zcchc24, Pcdhga8, Gabrb3, Srcin1, Syngap1, Rnf10, Tubb3, Tmem181a, Uchl1, Clstn1, Slc12a5, Acot7, Ptprj, Rtn1, Kif5b, Dhrs1, Sv2a, Hbb-bs, Klf9, Elmod1, Wbp2, Stk25, Celf3, Ctsb,
Cd74, Fkbp1a, Med1, Mapk8ip3, Ppfia4, Scn8a, Ndufb8, Tubb2b, Ubc, 2210016L21Rik, Rasl10b, Bag6, Ucp2, Apba2, Pgbd5, Apc2, Mgll, Gpx4, Cfl1, Srebf2, Orai2, Cplx2, Shank1, Arpc1a, Cst3,
Scaf1, Rps28, Ddn, Gm10240, Lgi1, Rai1, Pcsk1n, Srrm2, Fut8, Bsn, Mbp, Ppp2r1a, Gm13340, Wscd1, Faah, Qdpr, Slc4a4, Git1, Calm3, Dtx3, Rsrp1, Aak1, Ahi1, Mt1, Cyc1,
Rreb1, Kcnq3, Slit1, Atp5f1d, Selenow, Cnih3, Fat4, Elob, Arf3, Galnt16, Fth1, Rpl6, Cracdl, Rplp1, Mef2d, Slc22a17, Diaph1, Cpne7, Asphd2, Agap3, Brd9, Gabra2, Rps7-ps3, Hivep2, Luzp2,
S100b, Sirpa, mt-Nd3, Sorl1, Mpnd, Ckb, Rpl31, Ptpn5, Cspg5, Pkm, Dvl1, Prox1, Apoe, Crmp1, Dab2ip, Arhgef25, Ehmt2, Gabra5, Doc2b, Prkce, Entrep2, Atp5f1b, Sptb, Nisch, Gabbr1,
Eef1a1, Ints6l, Aplp2, Hras, Rpl13a, Ly86, Cox4i1, Trf, Adgrb2, Ptprn, Hjurp, Mfn2, Arhgef3, Zbtb18, Mfge8, Cxcl14, Prkcg, Capzb, Lrp1, Sgk1, Sez6l2, H2-Ab1, Calb1, Abhd8, Sbf1,
Phf24, Tesk1, Gad1, Mid1ip1, Ndrg1, Tnk2, Plekhm2, Nrxn2, Tmem179, Aatk, Rundc3a, Tmem176b, Snrnp70, Pkp4, Abr, Dgkz, Arhgef4, Lrrc17, GM42742, Epn1, H2-D1, Rpl7a, 6820431F20Rik, Basp1, Cdip1,
Cry2, Gnao1, Olig1, Iqsec1, Sipa1l2, Nav1, Arf5, Sec14l2, Mast1, Ptprn2, Ndufs7, Ksr1, Flna, Sympk, Fam131a, Dlg4, Ube2m, C1qb, Matk, B2m, Vgf, Pik3r2, App, Gnai2, Gm10123,
Ubb, Camk2a, Pabpn1, Atp9a, Ctbp1, Rpl3-ps1, Pou6f1, Kbtbd11, Endod1, Gpi1, Gas7, Dnm1, Cttn, Rplp2, Ppp3r1, Arhgap23, Rpl32, Rnf157, Coq9, Psd, Ywhag, Zswim8, Add2, Fscn1, Hpca,
Ppp1r1a, Eno1, Sema5a, Srrm1, Phactr1, Pex5l, Iqgap2, Pde2a, Dhx33, Ngef, Scn1b, Lrrn2, Tub, Cnih2, Jph1, Emc10, Itm2c, Snap91, Tubb4b, Dpp6, Supt6, Dmwd, Mast3, Clu, Chd3,
Fnbp1, Cbx6, Pitpnm2, Ypel3, Eif1, Npdc1, Rps5, Ilrun, Gm12671, B3galt5, Efhd2, Cpne6, Aldh1l1, Hnrnpdl, Stxbp1, B3gat1, Ubqln2, Ctsd, Ncor2, Rps14, Eml2, Hnrnpa1, Wnk2, Dctn2, Tmem132a,
Cd9, Arhgdia, Prrc2a, Gucy1b1, Ldhb, Gabbr2, Rpl8, Rps19, Hnrnpl, Csrp1, Chd5, Sptbn4, Cacnb3, Fam107a, Srsf5, Gpr162, Cck, Igfbp5, Tuba1b, Snph, Gfap, Rab3a, Mt2, Itm2b, Atp6v0a1,
H2-Aa, Celsr2, Slc25a23, Klc1, Caly, Bcan, Mgrn1, Plppr4, Got2, mt-Atp8, Rplp0, Cap2, Rasal2, Slc27a1, Mt3, Homer2, Psap, Gm15459, Actr3, Cttnbp2, Crtc1, Gria2, Rps16-ps2, C2cd2l, Mlf2,
mt-Co1, Gnb2, Lzts1, Rpl21, Gm15427, Eef2, Slc6a1, Thra, Spns2, Camta2, Ttyh1, Uba52rt, Ogdhl, Slc4a3, Pip4k2c, Pcbp4, Rps15, Speg, H2-K1, Plp1, Tmem59l, Dlgap1, Rps12-ps3, Ap2m1, Ppp1r9b,
Podxl2, Rell2, Clip2, Snd1, Tkt, Sez6, Jph4, Dagla, Lypla2, Nmt1, Nptxr, Rusc2, Bex2, Cyp46a1, Ajm1, Sprn, Lypd1, Ybx1, Rogdi, Sptan1, Ptprz1, Rpl18, Ano3, Kif1a, H2-Eb1,
Map1a, Rph3a, mt-Nd2, Cabp7, Slc8a2, Palm, Atp1a3, Rpl28-ps1, Ctxn1, Prrc2b, Scamp5, Aplp1, Pde1b, Maged1, Syn1, Psmb4, Rps23-ps1, Aldoc, Stx1b, Nsmf, Slc6a6, Brsk1, Abhd12, Ptms, Flywch1,
Lztr1, Arhgap33, Dbi, Gstm1, Panx2, Phyhip, Grik5, Fam193b, Actg1, Ntrk2

Study: GSE63943
